# CPC014 HEPG2 6H-hy-10159-10.0

Organism: Homo sapiens
Source: Enrichr library LINCS L1000 Chem Pert
Set type: genes differentially expressed after treatment with a drug or compound
Resource: https://clue.io/

Up-regulated or higher (131):
LAMP2 DDX18 ARMC1 DHRS7 BIRC3 RAP1GAP ART1 AKR1C3 ZNF586 G6PC2 NOL3 EDEM2 KIF18B HOMER2 APOOL PTPRF LGI1 ATP1A1 DR1 LAP3 LARP1 HADHA CHAT HSP90B1 FOXC2
EPB41L3 PDGFRL C11orf71 ERAP1 AGO2 PMVK HNF4A TBC1D1 ERG EMC7 CORO1A UBQLN2 KRT5 NR4A2 NOX4 NUP62 ASPH AQP1 CAPG BAG4 IGLV6-57 DGCR11 CD40 HDC EDNRB
KRT8P12 GGT1 DCAF11 MVB12B NPHP4 NUDT7 CLDN7 NPHP1 KLHL26 DENND2D SYK ARL8B CCDC59 PRP4K CYTH1 RECK MPC2 ACO2 TG JPT2 CERS4 MYO10 NRL CDC20 GTF2H2B
ALG8 COQ8A ANGPT2 RASGRF1 CHRNG DICER1 AZIN1 ITGB5 AASS CHD8 ABI2 ECD ATXN10 PHKB RAP2A AMDHD2 EIF4E DNAH9 KCNK5 BTF3P11 CRYGC KLHL9 EPB41L2 KIF5C UTP14A
PTMA CALU CALM1 CASP6 ZNF132 ABR GUF1 OR10J1 MNAT1 MELK CDK18 FFAR2 ADAMTS7 CRYGB XPNPEP2 CCL25 PRCP TP53BP1 C5 PHGDH RERE LOXL1 CD244 HNF4G ATP11A
G3BP1 NPAS2 HEMK1 CYLD SH3BP5 ARID5B

Down-regulated or lower (85):
- EFCAB11 (EF-hand calcium binding domain 11)
- CLSTN1 (calsyntenin 1)
- BCAT1 (branched chain amino acid transaminase 1)
- DICER1 (dicer 1, ribonuclease III)
- IDH3G (isocitrate dehydrogenase (NAD(+)) 3 non-catalytic subunit gamma)
- GGCX (gamma-glutamyl carboxylase)
- ADCY9 (adenylate cyclase 9)
- NMT1 (N-myristoyltransferase 1)
- AKAP9 (A-kinase anchoring protein 9)
- DPT (dermatopontin)
- KNOP1 (lysine rich nucleolar protein 1)
- IMPG1 (interphotoreceptor matrix proteoglycan 1)
- APRT (adenine phosphoribosyltransferase)
- MROH9 (maestro heat like repeat family member 9)
- CACNA1I (calcium voltage-gated channel subunit alpha1 I)
- BAZ2A (bromodomain adjacent to zinc finger domain 2A)
- DNPH1 (2'-deoxynucleoside 5'-phosphate N-hydrolase 1)
- ITCH (itchy E3 ubiquitin protein ligase)
- ACVR1B (activin A receptor type 1B)
- LMF2 (lipase maturation factor 2)
- NIBAN1 (niban apoptosis regulator 1)
- CDK5R1 (cyclin dependent kinase 5 regulatory subunit 1)
- MBOAT7 (membrane bound acylglycerophosphatidylinositol O-acyltransferase MBOAT7)
- HAUS7 (HAUS augmin like complex subunit 7)
- ADAM3A (ADAM metallopeptidase domain 3A (pseudogene))
- CD82 (CD82 molecule)
- CARTPT (CART prepropeptide)
- NALF2 (NALCN channel auxiliary factor 2)
- EIF2B3 (eukaryotic translation initiation factor 2B subunit gamma)
- APBB2 (amyloid beta precursor protein binding family B member 2)
- CTNNA1 (catenin alpha 1)
- CDK1 (cyclin dependent kinase 1)
- ADGRB1 (adhesion G protein-coupled receptor B1)
- ARTN (artemin)
- ADRA1A (adrenoceptor alpha 1A)
- DUSP3 (dual specificity phosphatase 3)
- BBIP1 (BBSome interacting protein 1)
- FH (fumarate hydratase)
- ECEL1 (endothelin converting enzyme like 1)
- CPSF7 (cleavage and polyadenylation specific factor 7)
- NUMA1 (nuclear mitotic apparatus protein 1)
- CPNE6 (copine 6)
- DNAH3 (dynein axonemal heavy chain 3)
- ANK2 (ankyrin 2)
- DPF2 (double PHD fingers 2)
- CCDC81 (coiled-coil domain containing 81)
- IREB2 (iron responsive element binding protein 2)
- CDK10 (cyclin dependent kinase 10)
- CR2 (complement C3d receptor 2)
- ASCL1 (achaete-scute family bHLH transcription factor 1)
- ERG (ETS transcription factor ERG)
- AHNAK (AHNAK nucleoprotein)
- GH1 (growth hormone 1)
- FAM234B (family with sequence similarity 234 member B)
- IGFALS (insulin like growth factor binding protein acid labile subunit)
- RNPS1 (RNA binding protein with serine rich domain 1)
- AQP4 (aquaporin 4)
- ATXN7L1 (ataxin 7 like 1)
- ASAP3 (ArfGAP with SH3 domain, ankyrin repeat and PH domain 3)
- EPAS1 (endothelial PAS domain protein 1)
- H2BC8 (H2B clustered histone 8)
- CEP57 (centrosomal protein 57)
- DPY19L2P2 (DPY19L2 pseudogene 2)
- XK (X-linked Kx blood group antigen, Kell and VPS13A binding protein)
- DCAF6 (DDB1 and CUL4 associated factor 6)
- BAHD1 (bromo adjacent homology domain containing 1)
- EID1 (EP300 interacting inhibitor of differentiation 1)
- DHRS2 (dehydrogenase/reductase 2)
- PHC1 (polyhomeotic homolog 1)
- NRG1 (neuregulin 1)
- FKBP4 (FKBP prolyl isomerase 4)
- AAK1 (AP2 associated kinase 1)
- LINC01565 (long independently transcribed non-coding RNA 1565)
- SMAD3 (SMAD family member 3)
- CACNB1 (calcium voltage-gated channel auxiliary subunit beta 1)
- HAT1 (histone acetyltransferase 1)
- APEH (acylaminoacyl-peptide hydrolase)
- COPE (coat protein complex I subunit epsilon)
- RETREG2 (reticulophagy regulator family member 2)
- KDSR (3-ketodihydrosphingosine reductase)
- GATA2 (GATA binding protein 2)
- BTBD3 (BTB domain containing 3)
- MEF2C (myocyte enhancer factor 2C)
- CROCCP3 (CROCC pseudogene 3)
- GTF2H3 (general transcription factor IIH subunit 3)
